Organism: Rattus norvegicus
Source: Enrichr library DrugMatrix
Set type: genes differentially expressed in rat or human cells and tissues after a compound
Resource: https://ntp.niehs.nih.gov/drugmatrix/

Up-regulated or higher (273):
Usp2, Rpl10a, Anapc2, Cfap20, Insyn1, Cxcl1, C4bpa, Cacul1, Hmgn1, Sumo3, Rps20, Gdi2, Prkar2a, Ccng1, Dapk1, Fkbp11, Ctsl, Katnbl1, Rcl1, Rps11, C1qbp, Acta2, Hmga2, Tmed2, Asxl1,
Nherf1, Adra1b, Atp5mc3, Eif2s1, Serpina11, Sult1e1, Smim14, Kdelr2, Hspa8, Rpl23, Cfl1, Prxl2b, Col4a1, Apoa1, Rps19, Atp5pb, Copb2, Pdia3, Itm2c, Hp, Gne, Popdc2, Ppp4r3a, Dusp2, Eif2s2,
Cxcl16, Marchf9, Cycs, Tmem147, Emc3, Hspa5, Vamp4, C9, Fetub, Ube2b, C4bpb, Lypla2, Rack1, Cyp1a1, Apoe, Slc7a12, Lsr, Lcn2, Hspb8, Lamp2, Orm1, Cisd3, Pold4, Slc16a1, Creld2,
Rpl10, Nrbp2, Banf1, Ebf1, A2m, Psma6, Nek6, Ap2m1, Isyna1, Smad5, Dstn, Havcr1, Timm13, Zranb3, Ube2f, Mgat3, Uso1, Osbpl9, Xirp1, Rai14, Cltc, Cyp2c6, Fmo5, Cp, Nptxr,
Creb1, Pla1a, Ibsp, Tmed9, Tln2, Serpina3n, Timm23, Pdia4, Itih3, Ube2g2, Eif3g, Cmpk1, Vtn, Ddx24, Rrp7a, Arfgap3, Spcs3, Cnn3, Dnpep, Fbxw5, Lage3, Manf, Gars1, Rarres2, Cd63,
Gda, Asic3, Fgb, Rdh16, Canx, Mrpl17, Lbp, Urah, Il1rap, Tspan12, Sec23b, Capn9, Arf4, Immt, Plpp2, Mfsd2a, Srm, Pip5k1c, Pon1, Stap2, Pccb, Psmc1, C18h18orf32, Dpagt1, Cdc45,
Stat3, Bzw1, Capn15, Serpini2, Trnt1, Cisd1, Tnfrsf12a, Shmt2, Spon2, Kcna2, Scn4a, Pcbp1, Pola2, Ssr2, Gatad2b, Ccdc47, Arg1, Sdcbp, Gc, Nme2, Pck1, Tacr1, Rbm25l1, Sec11c, Retreg1,
Tubb4b, Cdh1, Arl2bp, Slc3a2, Rab5if, Rpl39, Tmem50a, Slc4a1, Ppp2cb, Mmp2, Tgoln2, Ppm1f, Serpina10, Ldhal1, Irak1, Ssr3, Hadhb, Rps3a, P4hb, Cldn3, Myd88, Tmed7, Cd302, Pttg1ip, Ldha,
Amigo3, Eef1b2, Cyp2c22, Sertad1, Trir, Sult1a1, Adra2b, Jpt2, Abcb11, Etf1, Pnpla2, Sdf2l1, Vmp1, Tm4sf4, Bet1, Itpa, Rraga, Perp, Mogs, Cavin3, Atp5mc1, Yipf5, Sec11a, RGD1561181, F5,
Foxa3, Itih4, Enc1, Flna, Psmb3, Sars1, Inhbe, Mtus1, Rps6, Nqo1, Serping1, Rnf10, Adam10, Sod2, Faap24, Cops9, Tprg1l, Rbm8a, Ube2z, Mbd3, Adora3, Rps17, Exosc4, Vps51, Mrps5,
Atp6ap2, Dnajc3, Sec22b, Cyp1a2, Pkd2, Herpud1, Rpsa, Tnf, Gnpnat1, Alpk3, B3gnt7, Papss1, Rbis, Pld2, Cfi, Tmed10, Atp1a3, Ptpn7, Ghdc, Serp1, Leng9, Pgap6, Pgam1

Down-regulated or lower (327):
Aadac, Aadat, Abat, Abcc6, Abhd14b, Abi1, Acaa1b, Acaa2, Acadl, Acadm, Acadvl, Acat1, Acly, Acox1, Acsl1, Acsl3, Acsl4, Acss2, Acy1, Adh1c, Adhfe1, Adtrp, Agl, Ahcy, Akr1c14,
Akr1d1, Akr7a3, Alad, Alb, Aldh3a2, Aldh6a1, Amacr, Amfr, Ang, Ankrd13c, Anpep, Aox1, Apoa2, Apoa5, Apoc1, Arap1, Arhgef19, Asgr2, Atp5f1a, Atp5f1c, Atp5mc2, Avpr1a, Azgp1, Baat, Bach1,
Bckdhb, Bkgd, Bsg, C3, Ca3, Carhsp1, Cbs, Ccl6, Cd74, Cdc50a, Cdo1, Cebpa, Cela1, Cept1, Ces1c, Ces1e, Churc1, Cideb, Clk4, Clpx, Cmbl, Comt, Copz1, Cox7b, Cpb2,
Cpq, Cpt1a, Creg1, Crem, Crot, Csad, Cth, Ctsc, Ctsf, Ctsh, Cxcl12, Cyb5a, Cyp17a1, Cyp2a2, Cyp2c11, Cyp2e1, Cyp3a18, Cyp3a23-3a1, Cyp4f6, Cyp51, Cyp7a1, Dcxr, Ddc, Depp1, Dgat2,
Dhrs3, Dhtkd1, Dio1, Dnase1l3, Dpyd, Dram2, Ebp, Echdc1, Echdc2, Egfr, Ehhadh, Ei24, Enpep, Enpp3, Ephx1, Ephx2, Erp29, Esd, Etfb, Ethe1, Fabp1, Fabp7, Fads1, Fads2, Fahd2a,
Fam162a, Fasn, Fbp1, Fbxo9, Fcna, Fmo1, Ftcd, Fth1, Furin, G0s2, G6pc1, Gamt, Gbe1, Gck, Gckr, Gclc, Gclm, Gjb1, Gjd2, Gk, Glul, Glyatl2, Gnmt, Grhpr, Gsta2,
Gstm1, Gsta3, Gstt3, Haao, Hacd2, Hacl1, Hadh, Hal, Hand1, Hao2, Hebp1, Hibadh, Hpn, Hrg, Hsd17b10, Hsd17b2, HSD3B, Hspe1, Iah1, Id3, Idi1, Ivd, Kank1, Khk, Pnp, Kmo,
Kynu, Lactb2, Lamp1, Lamtor1, Lgals8, Lhpp, Lipc, LOC100910973, LOC120101643, LOC302085, LOC685548, Luc7l2, Lypla1, Macrod1, Maob, Map2k5, Masp2, Mat1a, Mcee, Mdh2, Me1, Mgmt, Mgst1, Mif, Mpc1,
Mpdu1, Mrfap1, Mrpl15, Mrpl16, Mrps25, Mrps33, Msmo1, Mtarc1, Mtarc2, Mvd, Napa, Ndufb10, Ndufb5, Ndufb8, Ndufv2, Nedd8, Nit2, Nr1h3, Nr1h4, Nrep, Nsdhl, Nudt4, Osgin1, Otc, Pabir1,
Pah, Park7, Pebp1, Pecr, Pemt, Pfdn1, Pgk1, Pklr, Plbd1, Plg, Plpp3, Pmvk, Pnrc1, Pon2, Ppa1, Ppp1r3c, Prdx1, Prdx2, Prkd3, Proc, Prodh2, Prph, Psma4, Psmb7, Psme1,
Ptgr1, Pts, Pxmp2, Pxmp4, Ran, Rbp1, Retsat, RGD1309362, RGD1564906, RGD1565157, Rida, Rnase4, Rnaset2, Rnls, Rpl12, Rpl35a, Rps15, Sar1b, Sc5d, Sdc2, Sdhb, Selenbp1, Selenop, Serpina3c, Serpina3m,
Serpind1, Sert1, Slc10a1, Slc19a2, Slc22a18, Slc25a30, Slc27a2, Slc38a3, Slc39a8, Slco2b1, Snrnp25, Snw1, Sparc, Spop, Spp2, Srd5a1, St3gal6, Stmn1, Stmp1, SULT1C1, Sult2a1, Tars1, Tcp1, Timm10, Tmbim6,
Tmem135, Tmem14c, Tmem205, Tmem256, Tmem53, Tpt1, Tsc22d1, Tsku, Tst, Txn1, Txndc15, Ugdh, Ugp2, UGT1A6, Ugt2b15, Unc5a, Upb1, Uqcrh, Use1, Vdac2, Vkorc1, Wbp2, Yipf1, Zfand6, Zfp36l1,
Znrf1

Set: 1-Naphthyl Isothiocyanate-60 mg/kg in Corn Oil-Rat-Liver-1d
